Organism: Homo sapiens
Source: Harmonizome dataset CMAP Signatures of Differentially Expressed Genes for Small Molecules
Set type: small molecule perturbation
Association: gene-small molecule associations by differential expression of gene following small molecule perturbation
Measurement: gene expression by microarray

Increased expression (99):
- FSCN1 (fascin actin-bundling protein 1)
- CACYBP (calcyclin binding protein)
- PISD (phosphatidylserine decarboxylase)
- TMEM80 (transmembrane protein 80)
- SOAT1 (sterol O-acyltransferase 1)
- EID1 (EP300 interacting inhibitor of differentiation 1)
- GDF5 (growth differentiation factor 5)
- PDCD4 (programmed cell death 4)
- NDRG2 (NDRG family member 2)
- SF3A2 (splicing factor 3a subunit 2)
- HNRNPUL1 (heterogeneous nuclear ribonucleoprotein U like 1)
- PLAAT2 (phospholipase A and acyltransferase 2)
- APP (amyloid beta precursor protein)
- RNF123 (ring finger protein 123)
- SLC6A8 (solute carrier family 6 member 8)
- MAGED2 (MAGE family member D2)
- RDH14 (retinol dehydrogenase 14)
- ELMO2 (engulfment and cell motility 2)
- HP (haptoglobin)
- LILRB3 (leukocyte immunoglobulin like receptor B3)
- DYNC2I1 (dynein 2 intermediate chain 1)
- TRAPPC12 (trafficking protein particle complex subunit 12)
- RAD17 (RAD17 checkpoint clamp loader component)
- CLCN7 (Cl-/H+ antiporter 7)
- C1orf50 (chromosome 1 open reading frame 50)
- PIK3C2B (phosphatidylinositol-4-phosphate 3-kinase catalytic subunit type 2 beta)
- MAP1S (microtubule associated protein 1S)
- MYL10 (myosin light chain 10)
- FTH1P5 (ferritin heavy chain 1 pseudogene 5)
- RRP12 (ribosomal RNA processing 12 homolog)
- LYN (LYN proto-oncogene, Src family tyrosine kinase)
- PPIL2 (peptidylprolyl isomerase like 2)
- ITGAM (integrin subunit alpha M)
- CIAO1 (cytosolic iron-sulfur assembly component 1)
- UBE2NL (ubiquitin conjugating enzyme E2 N like (gene/pseudogene))
- SH3GL1 (SH3 domain containing GRB2 like 1, endophilin A2)
- SLC5A2 (solute carrier family 5 member 2)
- STX1A (syntaxin 1A)
- ARHGAP4 (Rho GTPase activating protein 4)
- RBM14 (RNA binding motif protein 14)
- PLD2 (phospholipase D2)
- BCORL1 (BCL6 corepressor like 1)
- ALDH3B1 (aldehyde dehydrogenase 3 family member B1)
- CLN8 (CLN8 transmembrane ER and ERGIC protein)
- DNAJC4 (DnaJ heat shock protein family (Hsp40) member C4)
- ERN2 (endoplasmic reticulum to nucleus signaling 2)
- N4BP1 (NEDD4 binding protein 1)
- RUNX1 (RUNX family transcription factor 1)
- SUMO1 (small ubiquitin like modifier 1)
- ZNF419 (zinc finger protein 419)
- SLK (STE20 like kinase)
- ARG1 (arginase 1)
- RUNX3 (RUNX family transcription factor 3)
- MARCKS (myristoylated alanine rich protein kinase C substrate)
- SHPK (sedoheptulokinase)
- PODNL1 (podocan like 1)
- ADGRA2 (adhesion G protein-coupled receptor A2)
- CHUK (component of inhibitor of nuclear factor kappa B kinase complex)
- ENAH (ENAH actin regulator)
- GTPBP6 (GTP binding protein 6)
- EPS8L1 (EPS8 signaling adaptor L1)
- MBNL2 (muscleblind like splicing regulator 2)
- EGR2 (early growth response 2)
- RBM10 (RNA binding motif protein 10)
- MAP2K5 (mitogen-activated protein kinase kinase 5)
- MPHOSPH9 (M-phase phosphoprotein 9)
- CNPPD1 (cyclin Pas1/PHO80 domain containing 1)
- NUP62 (nucleoporin 62)
- FN1 (fibronectin 1)
- UBE2O (ubiquitin conjugating enzyme E2 O)
- RRBP1 (ribosome binding protein 1)
- NPPA (natriuretic peptide A)
- MED7 (mediator complex subunit 7)
- ZMYM1 (zinc finger MYM-type containing 1)
- FBXO46 (F-box protein 46)
- DYRK2 (dual specificity tyrosine phosphorylation regulated kinase 2)
- IFITM3 (interferon induced transmembrane protein 3)
- ACOX3 (acyl-CoA oxidase 3, pristanoyl)
- CYP1A2 (cytochrome P450 family 1 subfamily A member 2)
- SPG7 (SPG7 matrix AAA peptidase subunit, paraplegin)
- TUBA4B (tubulin alpha 4b)
- DOP1A (DOP1 leucine zipper like protein A)
- ARRB2 (arrestin beta 2)
- MBOAT7 (membrane bound acylglycerophosphatidylinositol O-acyltransferase MBOAT7)
- PRDM4 (PR/SET domain 4)
- MED12 (mediator complex subunit 12)
- UBE3A (ubiquitin protein ligase E3A)
- ARHGAP33 (Rho GTPase activating protein 33)
- RAB33B (RAB33B, member RAS oncogene family)
- EPM2A (EPM2A glucan phosphatase, laforin)
- GATAD2A (GATA zinc finger domain containing 2A)
- GATD3 (glutamine amidotransferase class 1 domain containing 3)
- WIPF2 (WAS/WASL interacting protein family member 2)
- RUBCN (rubicon autophagy regulator)
- PPP6R2 (protein phosphatase 6 regulatory subunit 2)
- ORC4 (origin recognition complex subunit 4)
- SLC8B1 (solute carrier family 8 member B1)
- GALNT2 (polypeptide N-acetylgalactosaminyltransferase 2)
- USF2 (upstream transcription factor 2, c-fos interacting)

Decreased expression (98):
DNAJA4, PLCD1, PRKAB2, MLYCD, ADAM23, NMD3, CCDC47, MYLIP, LOC729164, CHRNA2, CHST4, DUSP12, ASL, PTH2R, H4C3, PLIN3, MPDU1, NME3, SLCO4A1, HOMER1, ERCC3, STAC, KRT38, ZFYVE21, TMEM214,
PTPRCAP, TSEN2, PDK1, NUP93, GUF1, TAF4B, ORC2, RANGAP1, SERPINB10, B3GNT2, GTF2I, FMO4, CRYBG3, KIF18A, SCO2, ABHD17B, NFKBIL1, TOMM22, PANX1, CD3D, EIF2S3, FOXK2, CARD9, FAM50B, NRBP1,
ADTRP, EDEM2, SLC25A40, TOPORS, TMEM14A, TMEM230, BBC3, SIRT6, DNAJC11, PARPBP, ZNF432, SDF2L1, CSAD, ZNF529, PCYT2, HLA-DRB1, TRIM25, GPRC5D, RIPK1, FPGS, PAQR6, SMU1, RPL39L, HOOK2, WDR13,
IGLL3P, KIFAP3, TNFSF9, HACD3, PPP1R14D, NEAT1, KDM5C, MED17, KLHL12, GSR, ACTR8, FANCE, KIFC1, GTF3C4, CBL, CNPY3, LIG1, MINDY3, NOD1, VSIG4, PRKX, AIFM1, RPE

Gene list: pyridoxine-1759
